Set: 2-Iminobiotin
Species: Homo sapiens
Database: Enrichr library LINCS L1000 Chem Pert Consensus Sigs
Set type: genes differentially expressed after treatment with a drug or compound
Resource: https://maayanlab.cloud/sigcom-lincs/#/Download

Up-regulated or higher (244):
RBM34, OGT, NEMP1, IFI6, REG1B, SYT1, MX2, ZNF160, DNAJA3, AQP3, IFI16, MET, ATP8B1, ACKR3, NTRK2, CKAP4, LAMB1, PNN, FGFR1, PLAT, IFITM1, KCTD12, ZNF146, KIF23, CREB3L2,
USP4, STAP2, TNFAIP2, ECPAS, PRAME, DUSP7, IFI44, GTSE1, TNFSF10, SLCO3A1, MOK, FABP4, ZNF512B, PHIP, PRKDC, ITPRID2, HAUS2, PLBD1, HSPA9, COL4A6, SKP2, NEFH, REG3A, PARP12, LSM5,
KRT14, ITIH5, DLC1, BCHE, RSAD2, BST2, BRCA1, MTR, COL4A5, MAGEA6, CSAD, GATAD2A, DPYD, ZNF562, GBP2, TNPO3, CHD9, L1CAM, INPP4B, KPNB1, NBPF10, MX1, IFRD2, CCNF, ERBB2,
ST6GALNAC2, PKN2, FKBP11, CD40, JCHAIN, NFATC3, CNOT4, ABCC5, SHCBP1, THOC2, AQP1, ATAD2, LY6E, LEF1, USP34, GPSM2, IFIT3, TXLNA, SLCO1B3, CDC25B, CTSZ, TRIM14, TPBG, CASP2, CD93,
SCGB2A2, EIF4G1, IVNS1ABP, DOCK9, IFI27, NIPBL, CEACAM1, HOXC6, IFI44L, SLC20A1, COL15A1, MAGEA3, LGALS3BP, OAS3, SLC29A1, PRR11, MFSD12, ITSN1, MSN, TBL1XR1, CCDC86, CAV1, AMMECR1, CDCA4, ZC3H11A,
DMXL2, LUC7L3, HEATR1, NAV2, GAREM1, TFPI2, SCUBE2, FNDC3A, FAM120A, TFF3, CYP26B1, CRABP2, PTCH1, HNRNPU, ASAP1, STK38, CDC20, RHOBTB3, CLEC2B, ANPEP, KIF18B, CXCL11, OLFM1, DKC1, MGA,
DNMT1, OAS2, XAF1, ZFC3H1, TFAP2C, GALNT2, ASPM, RBM26, FGL2, DICER1, MAST2, PFAS, SLTM, ZNF586, HOXC10, MXRA5, HMG20B, FUBP1, PXN, OAS1, NOTCH2, E2F2, ADAR, IGFBP5, ISG15,
SYNM, ZBTB20, SRGAP2, KIF14, FABP1, HSPA5, NETO2, ARNT2, KRT17, E2F8, IFIT1, GCG, LAMC2, RCOR1, TGFBI, SCAF11, KCNJ15, SLC25A13, POSTN, PUM3, ZNF611, RET, PIK3C2B, NOTCH1, TRAPPC3,
KANK1, ZNHIT6, EPHB2, AHNAK2, ADIRF, HOXB7, IL11RA, EXOSC10, HSP90AA1, PDGFD, CCNE2, ZNF638, ALDH1A3, NOTCH2NLA, KIF20A, SCGB1D2, LOXL2, S100A2, SNX1, SLC39A6, PRKD2, MARF1, CXCL14, TP63, CYP4F3,
DNAJA1, NAT10, ZEB1, PRRC2C, NFIB, CHN1, HIP1, PPP4R3A, SPAG5, HMGB1, HOXD1, HK2, PCSK5, ITGA6, GBP1, CEACAM6, MCM3, ANKS1A, CFD

Down-regulated or lower (245):
IER5, LDB2, TXNDC9, GABARAPL2, NEU1, LMCD1, PPP1R15A, TSC22D3, AFP, YPEL5, CAMLG, CYCS, CFAP20, SPON1, MOXD1, CD69, MGST3, BTG1, SMCO4, S100A9, AKR1C3, MXRA7, CDKN1A, LBP, COX4I1,
VAMP8, HIGD2A, CNIH1, CD52, DEPP1, NPDC1, MLF1, SPINT2, CIAO2B, DAZAP2, NME5, SDC4, FGB, CXCL12, TST, LILRA4, TUBB2A, MAMLD1, TOX3, CD48, COCH, MYRF, BAALC, LYN, PMAIP1,
BMP4, FGG, BEX1, SNRNP25, KRT19, ACTA1, MAFF, FDX1, DRC9, OPTN, MUC5B, AOC1, CHMP6, RRAS, TF, ICA1, MUC5AC, EAPP, TSC22D1, DEPTOR, BLVRB, MYL12B, ACTA2, PEG3, HOMER1,
NUDT9, TMOD1, FOS, ARMCX1, CKB, MSMB, FABP7, NUDT11, NME4, MYL12A, S100A8, TSPAN6, GSTP1, FOXG1, ACTC1, OAZ1, HTRA1, NQO1, CETN2, KCNE4, ZNF277, SAT1, IL2RG, UBL3, CD9,
HEBP2, PPP2R3C, SLN, STUB1, TCEAL9, GADD45G, DOK5, HS1BP3, CAPG, XYLT1, TNFAIP3, BEX4, CYB5A, HEXB, TMEM14A, AIP, CLU, TEX10, STAR, ENC1, PCNA, RAB40B, CHI3L2, NPY, COX7A1,
ITGAE, PNRC1, FXYD6, HPGD, LYZ, BAD, GOT1, EVI2A, TM4SF4, TIMM22, CRIP1, ALDH3A1, STK38L, PITPNC1, STMN4, B3GNT2, CRIPT, RAB5IF, RGCC, GATA6, LZTS3, CLDN10, TM4SF1, MB, EPCAM,
PRDX3, PRKCQ, TAGLN2, TRAPPC2L, CD44, IMPA2, DSP, CXCL8, CYP1B1, MRPS16, MRPL23, DES, DUSP2, SHTN1, FTH1, TNFAIP8, F5, FILIP1L, PERP, SNRPB, SINHCAF, SCD5, CHPT1, PLPP3, PDLIM3,
MSLN, GCHFR, DPYSL2, SERPINA1, PHLDA2, SLPI, ALOX5AP, TNFRSF11B, GPER1, DIPK1A, HNMT, EFHC2, GPX4, DLK1, HACD1, PHYH, SLC1A1, C7, IGBP1, NUSAP1, ADCY2, TPD52L1, DYRK4, TMEM126B, IDH2,
HIGD1A, OAT, LSR, ME1, CCL21, DYNLT3, CKS2, ATP5F1C, PDCD10, BPIFA1, ANG, TMSB15A, NTS, FHL1, GAS6, CNN1, UCHL1, TSPAN8, APOC1, ATF3, CST3, STEAP1, LY86, AGT, IER3IP1,
CDH1, GAPDH, SMPDL3A, HDAC9, LTF, SH3GL3, CEMIP, CYBA, HDAC5, ALDH2, NNMT, S100P, GTPBP8, PAPSS2, IFT52, SIRT3, NDUFB5, FUCA1, RAB32, TCEAL1
